Set: MGS1125 Murine E16 heart FOG2 mutant v WT GSE50426
Species: Mus musculus
Database: Enrichr library SysMyo Muscle Gene Sets
Study: GSE50426
Set type: genes differentially expressed in disease samples or models against controls
Resource: http://sys-myo.rhcloud.com/

Up-regulated or higher (216):
4930523C07Rik, 4930579G24Rik, Abca4, Abcc9, Ahsg, Aldh1b1, Amigo2, Ankrd45, Ano10, Aqp1, Aqp8, Arfgef3, Arhgdib, Arpc3, Asl, Atp6ap1, Atp6v0b, Bace2, Bag1, Bex3, Bgn, Bmper, Bscl2, C1ql3, C3,
Calu, Casq2, Ccdc184, Cd44, Cd99l2, Cela1, Cemip2, Cep128, Ces2g, Ckap4, Clcn4, Clic6, Clu, Col13a1, Col4a6, Copz2, Cryab, Csrp2, Ctsd, Ctsl, Ctso, Cytl1, Dab2ip, Dapp1, Ddhd1,
Ddost, Dipk2a, Dkk2, Dnajb11, Dnajc10, Dusp5, Ece1, Ecrg4, Erp29, Extl2, F11r, Fam114a1, Fam169a, Fam234a, Fdft1, Foxc1, Fras1, Fstl3, Fuca2, Fundc2, Fut8, Gaa, Gba1, Gclm, Gcnt2,
Gm16316, Gm2a, Gm5617, Gnptab, Golga4, Gpx7, Gria3, Gstk1, H2-K1, H6pd, Hacd4, Hexa, Hjv, Hrc, Hspb8, Htra1, Dap, Id4, Ifi27l2a, Ifit2, Ifitm3, Ikbip, Il33, Inpp5a, Itfg1,
Itgav, Junb, Kcne1, Krt18, Krt19, Krt222, Krt8, Lacc1, Lama4, Leprot, Lmcd1, Lmod3, Loxl2, Lrrc2, Ltbp3, Man1c1, Mbnl3, Mcam, Mfge8, Mfsd6, Mgp, Mical2, Mid2, Mllt3, Mmp2,
Morc4, Morn2, Mpped2, Psap, Nmi, Neat1, Neu1, Nid2, Nomo1, Nppb, Nt5e, Ntm, Nudt21, P3h2, P4ha2, Parp8, Pcsk6, Per2, Pir, Pirt, Pkd2l2, Pla2g7, Plod1, Plppr5, Pop4,
Ppp1r17, Prkab2, Prrx2, Prss12, Ptgs1, Qsox2, Rab31, Rabgap1l, Rapgef5, Rasgef1b, Rassf5, Rbp1, Rgs6, Rida, Rassf4, Rnh1, S100a10, Scara3, Scarb2, Scd2, Scube2, Sdc4, Sel1l3, Selenop, Sertad4,
Sgcb, Sh2d4a, Shb, Siae, Slc2a10, Smim1, Smim5, Smoc1, Snrpn, Spink4, Stk26, Sv2b, Tapbp, Tcta, Tgfb2, Tgfb3, Thrsp, Thsd7a, Timp1, Timp2, Tm4sf1, Tmed3, Tmed9, Tmem108, Tmem117,
Tmem141, Tmem158, Tmem71, Tmtc1, Tom1l1, Trabd2b, Trim54, Uchl1, Upk3b, Vcam1, Vcan, Wif1, Yipf7, Ypel5, Zfp605, Zfpm2
